# Larotrectinib sulfate_C32

Organism: Homo sapiens
Source: Harmonizome dataset Tahoe Therapeutics Tahoe 100M Perturbation Atlas
Set type: drug perturbation
Association: gene-drug perturbation associations by differential expression of gene following drug perturbation
Measurement: gene expression by RNA-seq

Larotrectinib sulfate perturbation in C32 cell line (Tahoe Therapeutics)

Increased expression (100):
- FN1 (fibronectin 1)
- ESYT2 (extended synaptotagmin 2)
- BHLHE40 (basic helix-loop-helix family member e40)
- NAV2 (neuron navigator 2)
- TMEM178B (transmembrane protein 178B)
- CD109 (CD109 molecule)
- IGFBP5 (insulin like growth factor binding protein 5)
- SLC2A3 (solute carrier family 2 member 3)
- MT2A (metallothionein 2A)
- SSBP3 (single stranded DNA binding protein 3)
- AKAP12 (A-kinase anchoring protein 12)
- TPR (translocated promoter region, nuclear basket protein)
- KTN1 (kinectin 1)
- HNRNPA1 (heterogeneous nuclear ribonucleoprotein A1)
- FGF13 (fibroblast growth factor 13)
- ZNF704 (zinc finger protein 704)
- CPEB2 (cytoplasmic polyadenylation element binding protein 2)
- NAV1 (neuron navigator 1)
- RNF145 (ring finger protein 145)
- PTK2 (protein tyrosine kinase 2)
- UBR5 (ubiquitin protein ligase E3 component n-recognin 5)
- FBXO7 (F-box protein 7)
- ZFP36 (ZFP36 zinc finger CCCH-type)
- PPFIBP1 (PPFIB scaffold protein 1)
- MYO10 (myosin X)
- FOSL1 (FOS like 1, AP-1 transcription factor subunit)
- GBE1 (1,4-alpha-glucan branching enzyme 1)
- FRMD6 (FERM domain containing 6)
- BNIP3L (BCL2 interacting protein 3 like)
- NPM1 (nucleophosmin 1)
- TSC22D1 (TSC22 domain family member 1)
- TIMP3 (TIMP metallopeptidase inhibitor 3)
- CENPF (centromere protein F)
- COPA (coat protein complex I subunit alpha)
- STXBP1 (syntaxin binding protein 1)
- SRRM2 (serine/arginine repetitive matrix 2)
- APLP2 (amyloid beta precursor like protein 2)
- CDK19 (cyclin dependent kinase 19)
- SETD5 (SET domain containing 5)
- MIDEAS (mitotic deacetylase associated SANT domain protein)
- CAMTA1 (calmodulin binding transcription activator 1)
- HIVEP2 (HIVEP zinc finger 2)
- UACA (uveal autoantigen with coiled-coil domains and ankyrin repeats)
- AFDN (afadin, adherens junction formation factor)
- ZNF451 (zinc finger protein 451)
- TAF15 (TATA-box binding protein associated factor 15)
- PCBP2 (poly(rC) binding protein 2)
- VEGFA (vascular endothelial growth factor A)
- HNRNPM (heterogeneous nuclear ribonucleoprotein M)
- ATP2B4 (ATPase plasma membrane Ca2+ transporting 4)
- P4HA1 (prolyl 4-hydroxylase subunit alpha 1)
- TAPBP (TAP binding protein)
- STOM (stomatin)
- NOTCH2 (notch receptor 2)
- PALM2AKAP2 (PALM2 and AKAP2 fusion)
- SMAP1 (small ArfGAP 1)
- DIP2C (DIP2 acetate--CoA ligase C (putative))
- SUCO (SUN domain containing ossification factor)
- BRWD1 (bromodomain and WD repeat domain containing 1)
- TIMP2 (TIMP metallopeptidase inhibitor 2)
- EFR3B (EFR3 homolog B)
- SRRM1 (serine and arginine repetitive matrix 1)
- DDX41 (DEAD-box helicase 41)
- PRRC2C (proline rich coiled-coil 2C)
- PCMTD1 (protein-L-isoaspartate (D-aspartate) O-methyltransferase domain containing 1)
- HDGF (heparin binding growth factor)
- SPAG9 (sperm associated antigen 9)
- AGPAT5 (1-acylglycerol-3-phosphate O-acyltransferase 5)
- LNPK (lunapark, ER junction formation factor)
- CHD1 (chromodomain helicase DNA binding protein 1)
- SCARB1 (scavenger receptor class B member 1)
- NT5C3A (5'-nucleotidase, cytosolic IIIA)
- UBASH3B (ubiquitin associated and SH3 domain containing B)
- CCDC91 (coiled-coil domain containing 91)
- HILPDA (hypoxia inducible lipid droplet associated)
- GOLGA4 (golgin A4)
- SPTBN1 (spectrin beta, non-erythrocytic 1)
- TOP2A (DNA topoisomerase II alpha)
- TANC1 (tetratricopeptide repeat, ankyrin repeat and coiled-coil containing 1)
- PTMA (prothymosin alpha)
- TPD52 (tumor protein D52)
- INSIG2 (insulin induced gene 2)
- RYK (receptor like tyrosine kinase)
- EIF2AK2 (eukaryotic translation initiation factor 2 alpha kinase 2)
- PRKDC (protein kinase, DNA-activated, catalytic subunit)
- TMF1 (TATA element modulatory factor 1)
- RPS12 (ribosomal protein S12)
- MMP14 (matrix metallopeptidase 14)
- YAP1 (Yes1 associated transcriptional regulator)
- PLA2G4A (phospholipase A2 group IVA)
- CHD1L (chromodomain helicase DNA binding protein 1 like)
- SLC4A2 (solute carrier family 4 member 2)
- NFAT5 (nuclear factor of activated T cells 5)
- ST3GAL1 (ST3 beta-galactoside alpha-2,3-sialyltransferase 1)
- ANO6 (anoctamin 6)
- SYNE2 (spectrin repeat containing nuclear envelope protein 2)
- FBXO32 (F-box protein 32)
- SEPTIN9 (septin 9)
- FNIP1 (folliculin interacting protein 1)
- HNRNPDL (heterogeneous nuclear ribonucleoprotein D like)

Decreased expression (100):
GAPDH GPC6 VGF IMMP2L SERPINE2 HSPA5 MDGA2 IFI16 ASPH MAGI2 NAMPT TMSB10 HIVEP3 TNNC1 OXR1 TNFRSF19 HSP90B1 RBMS3 MKLN1 NLGN1 WSB1 IFRD1 IER3 MACROD2 COG5
S100A6 MDM2 INPP4B LOC112694756 PRKRIP1 POLR2A FRMD4A SCFD2 TMTC2 RPLP1 CALU OSMR TAGLN2 NPAS2 PLCB1 UBE2H RHEB PCDH7 EYA1 HLA-B ACSL3 WWTR1 FMN1 CALD1 ACTG1
HMCN1 PTPRD IGF1R NUCKS1 NPC1 CPED1 DCT SNTB1 TM4SF1 PTPN12 PDIA4 NPR2 NCOA7 SOX5 PKM ZMYND8 ICAM1 ADNP FUS RTN4 VCL PAX3 PITPNC1 INPP5F DOCK4
PDIA3 KIRREL1 BRAF GNAS CD63 CHSY1 MCTP1 CDK14 LINGO2 ANKRD28 YWHAZ EPS8 BACE2 TPT1 GSK3B ARPC2 ARL6IP1 PGK1 RRBP1 EHBP1 CSNK1A1 MBD5 ANXA2 EXT1 COL1A2
